Gene list: Mycobacterium tuberculosis (MTB) H37Rv Macrophage 48hr GSE67427
Species: Homo sapiens
Database: Enrichr library RNA-Seq Disease Gene and Drug Signatures from GEO
Study: GSE67427
Set type: genes differentially expressed between conditions of a GEO RNA-seq study
Resource: http://www.ncbi.nlm.nih.gov/geo/

Up-regulated or higher (498):
ABCC1, ABCG1, ABHD2, ACE, ACO1, ACP2, ACSL1, ACSL4, ACTN1, ACTR2, ADAM10, ADAM9, ADAMDEC1, ADAMTS14, ADAMTSL4, ADAR, ADGRE2, ADIPOR1, ADM, AGRN, AGTRAP, AHR, AKR1B1, AL513122, ALDH2,
ALOX5, ALOX5AP, AMPD3, ANPEP, ANTXR2, APLP2, APP, AQP9, ARHGAP31, ARHGEF10L, ARL6IP5, ARPC5, ARRDC4, ASAP1, ATF5, ATP11A, ATP13A3, ATP2A2, ATP2A3, ATP2C1, ATP6AP2, ATP6V1A, AZIN1, B4GALT1, BCL3,
BCL6, BEST1, BHLHE41, BTG1, BTG2, C1orf122, C1QTNF1, C3, C3AR1, C5AR1, CA12, CALM1, CANX, CBX6, CCL13, CCL18, CCL2, CCL23, CCL24, CCL3, CCL3L3, CCL4, CCL4L2, CCL5, CCL7,
CCL8, CCND3, CD14, CD163, CD164, CD300E, CD38, CD40, CD44, CD47, CD48, CD53, CD82, CD84, CEBPB, CEP170, CES1, CFLAR, CHST11, CHST15, CHST2, CISH, CITED2, CKAP4, CLEC12A,
CLEC4A, CLEC4E, CLEC5A, CLEC7A, CLIC4, CMKLR1, CMTM6, COLEC12, COXFA4L3, CRIM1, CSF2RA, CSF2RB, CSF3, CTNND1, CTSB, CTSC, CTSH, CTSL, CTSS, CXCL1, CXCL16, CXCL2, CXCL3, CXCL5, CXCL6,
CXCL8, CYBB, CYP1B1, CYTIP, DDX3X, DDX5, DENND11, DENND3, DENND5A, DMXL2, DNAJB6, DOCK4, DOCK8, DPYD, DRAM1, DSE, DTX3L, DUSP4, DUSP6, EHD1, EIF4G2, ELL2, EML4, EPB41L3, EPSTI1,
EREG, ETS2, FAM168A, FBXW5, FCAR, FCER1G, FCGR1A, FCGR2A, FCGR2B, FCGR3A, FCN1, FLNA, FLVCR2, FMNL3, FNDC3B, FOSL2, FURIN, G0S2, GADD45G, GASK1B, GK, GLIPR2, GLRX, GLUL, GNA12,
GNA15, GNS, GPR68, GPR84, GRAMD1A, GRINA, GSAP, H1-0, HBEGF, HCK, HELZ2, HIF1A, HIP1, HIPK2, HK2, HK3, HLA-DRA, HS3ST3B1, HSP90B1, HSPA1A, ICAM1, ID3, IER3, IER5, IFI35,
IFI44, IFI44L, IFI6, IFIT1, IFIT2, IFIT3, IFITM3, IFNAR1, IFNGR1, IFNGR2, IGSF6, IKBKE, IL10RA, IL13RA1, IL17RA, IL1A, IL1B, IL1RN, IL2RA, IL2RG, IL3RA, IL4I1, IL4R, IL6, IL7R,
IRAK3, IRF2BP2, IRF7, ISG15, ITGA5, ITGAV, ITGB1, ITGB3, ITPR1, ITPR2, IVNS1ABP, KIFC3, KMO, KYNU, LACC1, LAP3, LAT, LCP1, LDHA, LILRA3, LILRB1, LILRB2, LILRB4, LIMK2, LRP10,
LRRK2, LSS, LTBP2, LY6E, LYN, LYZ, MAP1LC3A, MARCKS, MARCKSL1, MCL1, MERTK, MINK1, MKNK1, MLLT6, MMP1, MMP14, MMP19, MMP9, MPZL1, MRC1, MRPS6, MS4A7, MSC, MSN, MT1E,
MT1F, MT1G, MT1H, MT1M, MT1X, MT2A, MTF1, MX1, MX2, MXD1, MYD88, MYO1G, MYOF, N4BP1, NAMPT, NAMPTP1, NBPF19, NBR1, NCEH1, NCF1, NCF1C, NCF2, NCOA4, NDRG1, NDRG2,
NDST1, NDUFV2, NECTIN2, NFKB1, NFKB2, NFKBIA, NFKBIE, NFKBIZ, NIBAN2, NINJ1, NOTCH3, NPC1, NPTN, NR1H3, NR3C1, NRP1, NUP98, NUS1, OAS1, OAS2, OAS3, OASL, OLFML2B, OLR1, OSM,
P4HA1, PARP14, PARP9, PCNX1, PCSK5, PDE4A, PDE4DIP, PDIA3, PDLIM7, PDPN, PEA15, PFKFB3, PGD, PGK1, PHC2, PICALM, PID1, PIK3AP1, PILRA, PITPNA, PJA2, PLA2G7, PLAU, PLAUR, PLSCR1,
PMP22, PNKD, PNP, PNPLA6, PNRC1, PPBP, PPIF, PRKAR1A, PROCR, PRRC2C, PSMA6, PSTPIP2, PTAFR, PTGS2, PTPN1, PTPN12, PTPRC, PTPRE, QPCT, QSOX1, RAB31, RALA, RAP1B, RAPGEF1, RASSF4,
RBPJ, RELB, RHBDD2, RHBDF2, RILPL2, RNF144B, RNF149, RNF19B, RNF213, RUNX1, S100A8, S100A9, S100B, SBNO2, SCARF1, SDC2, SDCBP, SEC22B, SEL1L, SELENOT, SEMA4B, SEMA6B, SERINC1, SERPINA1, SERPINE1,
SH3PXD2B, SIGLEC10, SIPA1L1, SIRPA, SLAMF7, SLAMF8, SLC11A1, SLC16A10, SLC16A3, SLC1A3, SLC2A3, SLC2A6, SLC30A1, SLC31A2, SLC39A8, SLC3A2, SLC41A2, SLC43A2, SLC49A4, SLC5A3, SLC6A6, SLC7A11, SLC8A1, SLCO2B1, SMOX,
SOCS3, SOD2, SPPL2A, SPRED1, SPTAN1, SRC, SRGN, SRXN1, ST3GAL1, ST3GAL2, STAC, STAT1, STAT3, STEAP3, STOM, STT3B, SUSD6, TAP1, TBC1D9, TDP2, TFRC, TGFBR2, TGM2, TGOLN2, THBS1,
TIMP1, TLN1, TLR2, TMBIM1, TMEM119, TMEM132A, TMEM165, TMEM176A, TMEM176B, TNFAIP3, TNFAIP6, TNFSF13, TNIK, TNIP1, TNS3, TPM4, TRAF1, TRAM1, TREM1, TSC22D1, TSPAN3, TXN, TXNIP, TXNRD1, TYMP,
UBE2D1, UBE2D3, UGP2, UPP1, VASP, VCAN, VDR, VEGFA, VMP1, VOPP1, VSIG4, WI2-1896O14, WNK1, WNT5A, WTAP, XAF1, YWHAG, ZC3H12A, ZEB2, ZFAND5, ZFP36L1, ZNFX1, ZSWIM4

Down-regulated or lower (497):
RPL32, GM2A, AIF1, RNASE1, ARL6IP4, LGMN, CALR, RNASEK, GRK2, MZT2B, BTF3, RPL18, RPS26, RPL31, TREM2, ENG, ACTB, ATP5F1A, RPL23A, NDUFB9, RPL41, QPRT, UCP2, RPS25, GPNMB,
RPL28, EEF1D, NCF4, PLEKHM2, PTMS, ELOB, CCDC152, COX4I1, CALM3, STAB1, AKR1A1, MT-ND1, AP2A2, RAB32, TTYH3, VAMP8, CLEC11A, TBXAS1, UQCRB, GAA, CALM2, SLC25A6, ATP5F1B, TPSB2, MTND1P23,
MT-ND5, UBB, ATP6V0D1, ARRDC2, NUCB1, COTL1, RPL12, MT-CO1, GADD45GIP1, NME2, MT-ND6, ATP5MC2, SERF2, CAPG, UBC, ARHGDIA, DPP7, S100A4, GNAI2, COX6A1, HLA-B, S100A6, ANXA11, PABPC1, UQCRC2,
C1QA, MAN2B1, EEF1G, RPL10A, TMEM37, RPL13, ANXA2, NUPR1, FN1, RAC1, CEBPA, IFI30, TPT1, RHOG, MTRNR2L8, DDOST, AP2M1, RPLP0, USF2, TSPO, RALY, MRC2, SNRNP70, ATP6V0B, PIK3IP1,
CRTAP, GLIPR1, EIF1, TPD52L2, CST3, HMOX1, CD9, DPEP2, HTRA1, PPIA, LRPAP1, TWF2, TMEM219, SND1, RPS18, HLA-A, TRPM2, ATP5PO, EIF3K, CSTB, YBX1, EIF4A1, ADAM8, ARPC4, SMS,
NAP1L1, ARHGDIB, ARPC1B, GAPDH, TUBB4B, TPP1, HNRNPC, MMP7, HM13, RPS11, EMILIN2, ASAH1, HDLBP, RPL19, LGALS1, ATP6V0E1, ATP5F1E, SSR4, RPS23, EIF4B, RPS16, RPS13, MYL6, RPL9, RPS15,
H2AZ1, GMFG, RPL36, SORBS3, TYROBP, CTD-2192J16, FERMT3, ITGB5, RPL36AL, LGALS3, RNF130, NOP53, HOMER3, ATF4, MACROH2A1, KCNAB2, EMP3, SH3BGRL3, MT-ND2, ECM1, CYTH4, RPL5, CD68, KLHDC3, MICAL1,
BCAP31, MAZ, RPL38, RPL35A, GUK1, GNPTG, LGALS3BP, PRKCSH, RPL3, RPS2, LMNA, HEXB, SLC12A7, CPVL, LDHB, EEF2, C1QC, LAMTOR4, GSN, RPS24, AHNAK, MTRNR2L12, TCIRG1, GDI2, NDUFA13,
EEF1B2, RPLP1, RPL11, MT-CO2, SAT1, SLC25A5, RENBP, RHOA, PTMA, TUFM, MS4A6A, GLMP, SLC25A3, HLA-DRB4, EIF3F, RPS12, RACK1, TGFB1, LGALS9, VSIR, TNFRSF14, CD63, MFSD12, S100A11, SNX6,
UBXN1, NISCH, HNRNPA1, RPS6, HLA-DPA1, RAB1B, PLXND1, ANKH, BRI3, ARRB2, CTSA, TLE5, MTRNR2L1, FXYD5, ATP6V1F, ACP5, PCBP2, COX6B1, HMGB1, DNASE2, TGFBI, HNRNPA2B1, ATP5MF, CNPY3, ERP29,
ACTG1, CAMK1, ATP5MG, RNASE6, ARPC3, CD99, S100A10, CD74, RPL24, AP2S1, LIPA, UQCRH, SNRPD2, QARS, MKI67, RPL36A, SLC7A8, NDUFV1, ITGAX, LRP1, TUBB, PARL, BLVRB, GABARAP, NPM1,
AP1B1, SPI1, CLCN7, POLR2E, MT-ND4, FAU, RPS5, RPL23AP42, CHI3L1, ADA2, CAPNS1, UBXN6, DAB2, RPL27A, PITHD1, HLA-DPB1, GUSB, TUBA1A, ITGB2, UBA52, PLA2G15, CORO1B, SCAMP2, VIM, MYO9B,
HCLS1, SLC37A2, RPL26, COXFA4, RPL21, CD81, PLTP, KIAA0930, SELENOP, PPP1CA, PSMB10, PFN1, RPL30, PPIB, DBP, RPS3, MT-CO3, RPL37, ERGIC3, NDUFA1, RNASET2, MGAT1, CD37, COX5B, APOC1,
RPS27A, TPCN1, FKBP8, B2M, CD52, HPS1, EIF3G, RNH1, EEF1A1, CD151, EIF3E, DBI, PYCARD, RPLP2, RPL10, ATP6V1B2, NUCLEOLIN, COX7C, MXD4, TNFAIP2, CSF1R, RPS17, TAGLN2, HMGN2, NPC2,
TPRA1, STMN1, IDH2, COPE, GSTP1, RPL15, RPL14, RPS8, CORO1A, PKN1, PEBP1, CYP27A1, GSTK1, LSP1, OS9, ATP5MC3, CTSD, CTSZ, APOE, XRCC6, ATP6V0C, ARAP1, SPP1, TECR, HLA-DMB,
ZYX, HLA-C, RPL35, CEBPD, RPL4, LAPTM5, FUCA1, CD4, EIF3D, ENO1, P4HB, MPP1, ANXA6, COX5A, RPS15A, PPT1, MPEG1, MT-CYB, RPL37A, MTRNR2L6, GPX4, PABPC4, TMSB10, HLA-DMA, CYBA,
GPX1, CFD, NAGK, RPL13A, PARVG, BSG, MDH2, MT-ND3, CKB, RPS20, RIN3, MTATP6P1, CLTA, ARHGAP45, CFL1, RPL18A, NPIPB5, MT-ATP6, COX8A, RPL27, RPL34, TUBA1B, RPL7A, TNFRSF1B, RPS21,
CLIC1, RPL22, ARHGAP4, HLA-E, ABHD12, RPSA, TMSB4X, UQCRC1, EIF3H, PLCB2, PPP2R1A, PLD3, RPL9P8, NPL, RGS10, TSPAN4, UQCR11, CD59, RPL17, MYO1F, HLA-DRB1, RPS3A, SERPINB6, ZNF385A, RPL29,
TIMP2, GNAS, OXA1L, ITM2B, KPNA2, TACC3, ATP6AP1, GAS7, ALDOA, TUBA1C, RPL23, OAZ1, RPL7, HEXA, EIF3C, RPS10, RPS19, CHCHD2, GRN, PTPN18, NONO, PFDN5, TKT, RPS9, RPS4X,
VAT1, RNPEPL1, RPS28, RPS7, F13A1, FCGRT, PSAP, CTSK, RPS29, NACA, RPL39, ATP5F1C, GNPDA1, AC010970, RPS14, CORO7, RPS27, HADHA, EIF3L, RPL6, CAPZB, RPL8
